Gene list: Elagolix sodium_CHP-212
Species: Homo sapiens
Database: Harmonizome dataset Tahoe Therapeutics Tahoe 100M Perturbation Atlas
Description: Elagolix sodium perturbation in CHP-212 cell line (Tahoe Therapeutics)
Set type: drug perturbation
Association: gene-drug perturbation associations by differential expression of gene following drug perturbation
Measurement: gene expression by RNA-seq

Increased expression (100):
- DDX1 (DEAD-box helicase 1)
- LSAMP (limbic system associated membrane protein)
- NALF1 (NALCN channel auxiliary factor 1)
- IGF2 (insulin like growth factor 2)
- GREM2 (gremlin 2, DAN family BMP antagonist)
- HSPA8 (heat shock protein family A (Hsp70) member 8)
- KTN1 (kinectin 1)
- MSI2 (musashi RNA binding protein 2)
- SMAD6 (SMAD family member 6)
- ZC3H13 (zinc finger CCCH-type containing 13)
- CNTN4 (contactin 4)
- ZMIZ1 (zinc finger MIZ-type containing 1)
- SET (SET nuclear proto-oncogene)
- HIVEP2 (HIVEP zinc finger 2)
- RNF213 (ring finger protein 213)
- KIRREL1 (kirre like nephrin family adhesion molecule 1)
- CENPF (centromere protein F)
- GULP1 (GULP PTB domain containing engulfment adaptor 1)
- RBMS3 (RNA binding motif single stranded interacting protein 3)
- IGFBP3 (insulin like growth factor binding protein 3)
- MMAB (metabolism of cobalamin associated B)
- SRRM2 (serine/arginine repetitive matrix 2)
- HSP90AB1 (heat shock protein 90 alpha family class B member 1)
- TET2 (tet methylcytosine dioxygenase 2)
- DYNC2I1 (dynein 2 intermediate chain 1)
- GSE1 (Gse1 coiled-coil protein)
- ADARB1 (adenosine deaminase RNA specific B1)
- PRKCE (protein kinase C epsilon)
- HUWE1 (HECT, UBA and WWE domain containing E3 ubiquitin protein ligase 1)
- LRP1B (LDL receptor related protein 1B)
- NPAS3 (neuronal PAS domain protein 3)
- COL4A5 (collagen type IV alpha 5 chain)
- EGLN1 (egl-9 family hypoxia inducible factor 1)
- DCAF8 (DDB1 and CUL4 associated factor 8)
- EXOC4 (exocyst complex component 4)
- RPS6KC1 (ribosomal protein S6 kinase C1)
- IGF2BP2 (insulin like growth factor 2 mRNA binding protein 2)
- CASC3 (CASC3 exon junction complex subunit)
- NAV2 (neuron navigator 2)
- BAZ2B (bromodomain adjacent to zinc finger domain 2B)
- ASPM (assembly factor for spindle microtubules)
- MEIS2 (Meis homeobox 2)
- PRTG (protogenin)
- CHD9 (chromodomain helicase DNA binding protein 9)
- LRFN5 (leucine rich repeat and fibronectin type III domain containing 5)
- PALM2AKAP2 (PALM2 and AKAP2 fusion)
- ADGRG6 (adhesion G protein-coupled receptor G6)
- CCDC88A (coiled-coil and HOOK domain protein 88A)
- ANTXR2 (ANTXR cell adhesion molecule 2)
- ERICH1 (glutamate rich 1)
- ANTXR1 (ANTXR cell adhesion molecule 1)
- SSH2 (slingshot protein phosphatase 2)
- HELZ (helicase with zinc finger)
- CUL1 (cullin 1)
- CSNK1A1 (casein kinase 1 alpha 1)
- NSMCE2 (NSE2 SUMO ligase component of SMC5/6 complex)
- BIRC2 (baculoviral IAP repeat containing 2)
- RERE (arginine-glutamic acid dipeptide repeats)
- INSYN2B (inhibitory synaptic factor family member 2B)
- RIMBP2 (RIMS binding protein 2)
- IREB2 (iron responsive element binding protein 2)
- CARD16 (caspase recruitment domain family member 16)
- NUP153 (nucleoporin 153)
- BRD2 (bromodomain containing 2)
- NDUFA10 (NADH:ubiquinone oxidoreductase subunit A10)
- AOPEP (aminopeptidase O (putative))
- CHD1 (chromodomain helicase DNA binding protein 1)
- RC3H1 (ring finger and CCCH-type domains 1)
- CERK (ceramide kinase)
- BMPR2 (bone morphogenetic protein receptor type 2)
- RBM6 (RNA binding motif protein 6)
- PDZRN3 (PDZ domain containing ring finger 3)
- BABAM2 (BRISC and BRCA1 A complex member 2)
- MX2 (MX dynamin like GTPase 2)
- ARHGAP24 (Rho GTPase activating protein 24)
- HIP1 (huntingtin interacting protein 1)
- CHD4 (chromodomain helicase DNA binding protein 4)
- BDP1 (BDP1 general transcription factor IIIB subunit)
- SYNJ2 (synaptojanin 2)
- ANKRD36 (ankyrin repeat domain 36)
- PSEN1 (presenilin 1)
- CTSB (cathepsin B)
- SLFN5 (schlafen family member 5)
- CPED1 (cadherin like and PC-esterase domain containing 1)
- PDIA3 (protein disulfide isomerase family A member 3)
- LOC112694756 (uncharaterized LOC112694756)
- DTNA (dystrobrevin alpha)
- MAGI2 (membrane associated guanylate kinase, WW and PDZ domain containing 2)
- ADGRL3 (adhesion G protein-coupled receptor L3)
- SLITRK6 (SLIT and NTRK like family member 6)
- MPRIP (myosin phosphatase Rho interacting protein)
- SOX5 (SRY-box transcription factor 5)
- ZEB1 (zinc finger E-box binding homeobox 1)
- RGS4 (regulator of G protein signaling 4)
- RAB30 (RAB30, member RAS oncogene family)
- APPBP2 (amyloid beta precursor protein binding protein 2)
- TRIP12 (thyroid hormone receptor interactor 12)
- LARP4B (La ribonucleoprotein 4B)
- SRRM1 (serine and arginine repetitive matrix 1)
- VPS13A (vacuolar protein sorting 13 homolog A)

Decreased expression (100):
- GAPDH (glyceraldehyde-3-phosphate dehydrogenase)
- PTMA (prothymosin alpha)
- VIM (vimentin)
- RPL23 (ribosomal protein L23)
- RPS6 (ribosomal protein S6)
- RPL19 (ribosomal protein L19)
- H3-3B (H3.3 histone B)
- TMSB10 (thymosin beta 10)
- RPL34 (ribosomal protein L34)
- RPS24 (ribosomal protein S24)
- RPLP1 (ribosomal protein lateral stalk subunit P1)
- B2M (beta-2-microglobulin)
- RPL35A (ribosomal protein L35a)
- HIF1A (hypoxia inducible factor 1 subunit alpha)
- HSPA5 (heat shock protein family A (Hsp70) member 5)
- COL1A1 (collagen type I alpha 1 chain)
- DST (dystonin)
- HAND2 (heart and neural crest derivatives expressed 2)
- PTPRD (protein tyrosine phosphatase receptor type D)
- TPT1 (tumor protein, translationally-controlled 1)
- RPLP0 (ribosomal protein lateral stalk subunit P0)
- SLC38A2 (solute carrier family 38 member 2)
- LUC7L3 (LUC7 like 3 pre-mRNA splicing factor)
- RPS12 (ribosomal protein S12)
- CD55 (CD55 molecule (Cromer blood group))
- NUCKS1 (nuclear casein kinase and cyclin dependent kinase substrate 1)
- TLE4 (TLE family member 4, transcriptional corepressor)
- TOMM20 (translocase of outer mitochondrial membrane 20)
- TRIO (trio Rho guanine nucleotide exchange factor)
- BICD1 (BICD cargo adaptor 1)
- THBS1 (thrombospondin 1)
- FNDC3B (fibronectin type III domain containing 3B)
- MAP3K1 (mitogen-activated protein kinase kinase kinase 1)
- RPL32 (ribosomal protein L32)
- TBX2 (T-box transcription factor 2)
- RPS25 (ribosomal protein S25)
- ACTG1 (actin gamma 1)
- ARIH1 (ariadne RBR E3 ubiquitin protein ligase 1)
- ITPRID2 (ITPR interacting domain containing 2)
- AKAP12 (A-kinase anchoring protein 12)
- PDE3A (phosphodiesterase 3A)
- RPL38 (ribosomal protein L38)
- LRBA (LPS responsive beige-like anchor protein)
- RPL11 (ribosomal protein L11)
- RPS8 (ribosomal protein S8)
- S100A6 (S100 calcium binding protein A6)
- EIF1 (eukaryotic translation initiation factor 1)
- TXNRD1 (thioredoxin reductase 1)
- SCN9A (sodium voltage-gated channel alpha subunit 9)
- RPL12 (ribosomal protein L12)
- RPS11 (ribosomal protein S11)
- STXBP5 (syntaxin binding protein 5)
- CADM2 (cell adhesion molecule 2)
- ARID4B (AT-rich interaction domain 4B)
- EXT1 (exostosin glycosyltransferase 1)
- CTNND1 (catenin delta 1)
- VCL (vinculin)
- TENT5A (terminal nucleotidyltransferase 5A)
- AHNAK (AHNAK nucleoprotein)
- IGF1R (insulin like growth factor 1 receptor)
- USP9X (ubiquitin specific peptidase 9 X-linked)
- MAP1B (microtubule associated protein 1B)
- RPS23 (ribosomal protein S23)
- RPS5 (ribosomal protein S5)
- HSP90B1 (heat shock protein 90 beta family member 1)
- HNRNPC (heterogeneous nuclear ribonucleoprotein C)
- NFAT5 (nuclear factor of activated T cells 5)
- S100A9 (S100 calcium binding protein A9)
- NAP1L1 (nucleosome assembly protein 1 like 1)
- CDH10 (cadherin 10)
- TGFB1 (transforming growth factor beta 1)
- HNRNPA2B1 (heterogeneous nuclear ribonucleoprotein A2/B1)
- SPTBN1 (spectrin beta, non-erythrocytic 1)
- VMP1 (vacuole membrane protein 1)
- RPS29 (ribosomal protein S29)
- ASAP1 (ArfGAP with SH3 domain, ankyrin repeat and PH domain 1)
- NCAM2 (neural cell adhesion molecule 2)
- KDM3A (lysine demethylase 3A)
- MBNL1 (muscleblind like splicing regulator 1)
- FLNB (filamin B)
- IER3 (immediate early response 3)
- DNAJA1 (DnaJ heat shock protein family (Hsp40) member A1)
- RPS27 (ribosomal protein S27)
- CDH2 (cadherin 2)
- FTL (ferritin light chain)
- GMDS (GDP-mannose 4,6-dehydratase)
- TOP1 (DNA topoisomerase I)
- CCDC47 (coiled-coil domain containing 47)
- HSP90AA1 (heat shock protein 90 alpha family class A member 1)
- RPLP2 (ribosomal protein lateral stalk subunit P2)
- RGS5 (regulator of G protein signaling 5)
- DLC1 (DLC1 Rho GTPase activating protein)
- RPS16 (ribosomal protein S16)
- SLC25A37 (solute carrier family 25 member 37)
- RPL31 (ribosomal protein L31)
- TP53 (tumor protein p53)
- NPM1 (nucleophosmin 1)
- EIF4A1 (eukaryotic translation initiation factor 4A1)
- RPS14 (ribosomal protein S14)
- RPL37A (ribosomal protein L37a)
